Organism: Homo sapiens
Source: Harmonizome dataset LINCS L1000 CMAP Chemical Perturbation Consensus Signatures
Set type: small molecule perturbation
Association: gene-small molecule associations by differential expression of gene following small molecule perturbation
Measurement: gene expression by L1000 assay

Increased expression (2):
GLI2, RPS4Y1

Decreased expression (1):
- TLR4 (toll like receptor 4)

Gene set: SA-1938219
